Organism: Homo sapiens
Source: Enrichr library LINCS L1000 Chem Pert
Set type: genes differentially expressed after treatment with a drug or compound
Resource: https://clue.io/

Up-regulated or higher (47):
AAGAB, ABCE1, AFAP1, AMDHD2, APOE, ARFIP1, ARID4B, ARID5B, ATF7IP, ATP11B, ATXN7L1, AZI2, BCAP29, BEST2, CCDC144A, CD8B, CLCNKB, DAP, DDIT4, DYNLL1, ERG, FRZB, GPR161, GSTZ1, ICAM1,
IFNA2, IMP4, IPO9, ITPR1, KAT7, KHDRBS3, LINC00472, LSM14A, MBNL1, PCGF2, PDLIM4, POLD4, PPARG, PTK2B, RASGRF1, RGS5, SLCO5A1, SORBS3, SOX11, SRCAP, TBC1D1, TRAPPC6A

Down-regulated or lower (33):
- ACOX1 (acyl-CoA oxidase 1)
- AKAP13 (A-kinase anchoring protein 13)
- AKR1C1 (aldo-keto reductase family 1 member C1)
- AKT1 (AKT serine/threonine kinase 1)
- ALDH7A1 (aldehyde dehydrogenase 7 family member A1)
- APOC4 (apolipoprotein C4)
- ARID4A (AT-rich interaction domain 4A)
- ATP8B2 (ATPase phospholipid transporting 8B2)
- B4GALT7 (beta-1,4-galactosyltransferase 7)
- BBS7 (Bardet-Biedl syndrome 7)
- CCNC (cyclin C)
- CDKN2D (cyclin dependent kinase inhibitor 2D)
- CHRNB1 (cholinergic receptor nicotinic beta 1 subunit)
- COPS8 (COP9 signalosome subunit 8)
- CREBL2 (cAMP responsive element binding protein like 2)
- CRK (CRK proto-oncogene, adaptor protein)
- CYP4A11 (cytochrome P450 family 4 subfamily A member 11)
- EIF1 (eukaryotic translation initiation factor 1)
- EYA2 (EYA transcriptional coactivator and phosphatase 2)
- GM2A (ganglioside GM2 activator)
- MAPRE3 (microtubule associated protein RP/EB family member 3)
- NPM1 (nucleophosmin 1)
- NPM3 (nucleophosmin/nucleoplasmin 3)
- NRG1 (neuregulin 1)
- NRIP3 (nuclear receptor interacting protein 3)
- PLEKHH3 (pleckstrin homology, MyTH4 and FERM domain containing H3)
- PRR14 (proline rich 14)
- PSMG1 (proteasome assembly chaperone 1)
- PTPRC (protein tyrosine phosphatase receptor type C)
- RBM15B (RNA binding motif protein 15B)
- RBM6 (RNA binding motif protein 6)
- RPL39L (ribosomal protein L39 like)
- SMNDC1 (survival motor neuron domain containing 1)

Gene set: CPC002 VCAP 6H-norgestrel-10.0
